# LY-294002-5599

Organism: Homo sapiens
Source: Harmonizome dataset CMAP Signatures of Differentially Expressed Genes for Small Molecules
Set type: small molecule perturbation
Association: gene-small molecule associations by differential expression of gene following small molecule perturbation
Measurement: gene expression by microarray

Increased expression (99):
- A2M (alpha-2-macroglobulin)
- ACRV1 (acrosomal vesicle protein 1)
- ADARB1 (adenosine deaminase RNA specific B1)
- AIM2 (absent in melanoma 2)
- ANKRA2 (ankyrin repeat family A member 2)
- APAF1 (apoptotic peptidase activating factor 1)
- APOLD1 (apolipoprotein L domain containing 1)
- ART1 (ADP-ribosyltransferase 1)
- ATP10B (ATPase phospholipid transporting 10B (putative))
- BCL6 (BCL6 transcription repressor)
- BMP8A (bone morphogenetic protein 8a)
- BNIP3L (BCL2 interacting protein 3 like)
- BTG1 (BTG anti-proliferation factor 1)
- C5AR1 (complement C5a receptor 1)
- CA5B (carbonic anhydrase 5B)
- CACNB1 (calcium voltage-gated channel auxiliary subunit beta 1)
- CALCOCO1 (calcium binding and coiled-coil domain 1)
- CALHM2 (calcium homeostasis modulator family member 2)
- CCDC28A (coiled-coil domain containing 28A)
- CCNG2 (cyclin G2)
- CCT8L2 (chaperonin containing TCP1 subunit 8 like 2)
- CDK12 (cyclin dependent kinase 12)
- CDK19 (cyclin dependent kinase 19)
- CEND1 (cell cycle exit and neuronal differentiation 1)
- CLEC4E (C-type lectin domain family 4 member E)
- COQ8A (coenzyme Q8A)
- COQ8B (coenzyme Q8B)
- CSF1R (colony stimulating factor 1 receptor)
- CYLD (CYLD lysine 63 deubiquitinase)
- DCAF1 (DDB1 and CUL4 associated factor 1)
- DEPTOR (DEP domain containing MTOR interacting protein)
- EDNRA (endothelin receptor type A)
- EGR1 (early growth response 1)
- EPHB1 (EPH receptor B1)
- EPHX2 (epoxide hydrolase 2)
- ETAA1 (ETAA1 activator of ATR kinase)
- F5 (coagulation factor V)
- FAXDC2 (fatty acid hydroxylase domain containing 2)
- FBLN1 (fibulin 1)
- GLS (glutaminase)
- GLYR1 (glyoxylate reductase 1 homolog)
- GNPTAB (N-acetylglucosamine-1-phosphate transferase subunits alpha and beta)
- GRB7 (growth factor receptor bound protein 7)
- H2AC11 (H2A clustered histone 11)
- H2AC6 (H2A clustered histone 6)
- H2BC21 (H2B clustered histone 21)
- H2BC4 (H2B clustered histone 4)
- H2BC8 (H2B clustered histone 8)
- H3C10 (H3 clustered histone 10)
- HBP1 (HMG-box transcription factor 1)
- HOXB5 (homeobox B5)
- ICA1 (islet cell autoantigen 1)
- ING4 (inhibitor of growth family member 4)
- INSR (insulin receptor)
- IRS2 (insulin receptor substrate 2)
- JAK3 (Janus kinase 3)
- KDM3A (lysine demethylase 3A)
- KLHL24 (kelch like family member 24)
- L3MBTL1 (L3MBTL histone methyl-lysine binding protein 1)
- LEPR (leptin receptor)
- LILRB3 (leukocyte immunoglobulin like receptor B3)
- LPXN (leupaxin)
- LRCH4 (leucine rich repeats and calponin homology domain containing 4)
- MADCAM1 (mucosal vascular addressin cell adhesion molecule 1)
- MAFF (MAF bZIP transcription factor F)
- MDM2 (MDM2 proto-oncogene)
- MIA3 (MIA SH3 domain ER export factor 3)
- MXD3 (MAX dimerization protein 3)
- MXD4 (MAX dimerization protein 4)
- N4BP2L1 (NEDD4 binding protein 2 like 1)
- N4BP2L2 (NEDD4 binding protein 2 like 2)
- N4BP3 (NEDD4 binding protein 3)
- NEDD9 (neural precursor cell expressed, developmentally down-regulated 9)
- NR4A2 (nuclear receptor subfamily 4 group A member 2)
- OLFM1 (olfactomedin 1)
- OR2B6 (olfactory receptor family 2 subfamily B member 6)
- PAX8 (paired box 8)
- PBXIP1 (PBX homeobox interacting protein 1)
- PML (PML nuclear body scaffold)
- PNRC1 (proline rich nuclear receptor coactivator 1)
- POFUT1 (protein O-fucosyltransferase 1)
- PRDM14 (PR/SET domain 14)
- RGL1 (ral guanine nucleotide dissociation stimulator like 1)
- RNASE4 (ribonuclease A family member 4)
- RPS6KA5 (ribosomal protein S6 kinase A5)
- RUNX1T1 (RUNX1 partner transcriptional co-repressor 1)
- SERPINI1 (serpin family I member 1)
- STON1 (stonin 1)
- TBX6 (T-box transcription factor 6)
- TREX1 (three prime repair exonuclease 1)
- TTLL1 (TTL family tubulin polyglutamylase complex subunit L1)
- TUBA3C (tubulin alpha 3c)
- TXNIP (thioredoxin interacting protein)
- VGLL3 (vestigial like family member 3)
- WDR59 (WD repeat domain 59)
- YPEL1 (yippee like 1)
- YPEL5 (yippee like 5)
- ZNF10 (zinc finger protein 10)
- ZNF37BP (zinc finger protein 37B, pseudogene)

Decreased expression (98):
ADM, ADORA2B, AHDC1, AKAP12, ARMC6, ATAD3A, C5AR2, C9orf40, CCDC86, CCNJ, CCNO, CHAC1, CLCF1, CLDN9, CLSTN2, CRY2, CWF19L1, CYP26A1, DLEU2, DNMT3A, DPH2, DRC9, EFNA3, ERN2, FAM30A,
FBXW7, FHOD1, FOSL1, FSTL3, FUT1, GJA1, GNAZ, HDAC4, HIRA, HOXA4, HOXB2, HS3ST3A1, HTR1E, IFRD1, IGFBP6, IPPK, IRX4, KCNN4, KRT15, LRFN4, LRRC61, LTBP3, MAGEF1, MMP15, MSX1,
NIP7, NOL6, NOP2, ONECUT2, P2RY2, P2RY6, PER3, PHF10, PHLDA2, PIGN, PIGQ, PLEKHG6, PMM2, POLR1F, POLR1G, PRELID3A, PUS1, RAI14, RFPL3, RNF121, RPL13P5, RRS1, S100A9, SDC3, SGK1,
SLC12A8, SLC12A9, SLC25A22, SLC2A6, SLC6A14, SNHG3, SOX12, SPHK1, SULT2B1, TMEM62, TRMU, UAP1L1, USB1, WDR4, WLS, XYLT2, ZDHHC14, ZNF205, ZNF324, ZNF573, ZNF574, ZNF668, ZNF787
